# BRD-K71592817

Organism: Homo sapiens
Source: Harmonizome dataset LINCS L1000 CMAP Chemical Perturbation Consensus Signatures
Set type: small molecule perturbation
Association: gene-small molecule associations by differential expression of gene following small molecule perturbation
Measurement: gene expression by L1000 assay

Increased expression (216):
TRIM31, SUSD4, PRSS12, ABCA3, PKNOX2, COL1A2, COL3A1, PNPLA6, H2BC5, DDR2, HBB, COL6A1, ASAP3, CAND2, EPHB6, CLIP3, CFTR, WNT5A, RCAN2, HECTD3, GABRE, PRR14, CACNA2D2, ENDOD1, GJA1,
CDC42EP4, EIF4G2, MEIS1, COL4A3, XAB2, MN1, PBX3, GOLGA2P5, MMP15, RALA, UCP2, CCL24, TENM4, SPTAN1, FOXI1, PIP, QPRT, COL6A3, COX7A1, CFB, TSN, TLR5, PRKCI, PELP1, SOCS1,
NFIX, AAMDC, ADH1A, AVPR1A, HSDL2, SMARCD3, ACTA2, BGN, C4BPA, COL1A1, ITIH3, TCAF1, ARAP1, CEPT1, CBX1, ILRUN, COL5A1, MED12, MRC2, RARRES2, KDM1A, WNT11, BCKDHA, PLA2G4C, ANXA6,
PLP2, MVP, VASH2, SCUBE3, UBTF, ZNF862, GPR107, OLFM1, MLEC, COL7A1, PTCH1, AGER, RGS4, SUGP1, ANOS1, FOXL2, DBP, PCOLCE, CFHR2, MEG3, ALDOA, LAMP3, PCSK7, ARHGDIA, FAM193B,
SSPN, SF3A2, ASS1, RHOG, EFHD1, CBS, MAP4K1, EXT1, PTPN6, TSC1, SPI1, CD22, GBF1, IGFBP5, MAB21L1, MTUS1, DDB1, CD3D, ATP9A, GALNT10, DNM1, PRCC, CCDC22, ANKRD40CL, ACHE,
DDX60, DDX49, NUPR1, SCGB2A1, STARD7, CDR2L, SSBP3, OVOL2, CRMP1, GUCY2C, AHDC1, MAP3K5, MSL2, CDC25B, CLEC10A, SMARCB1, RIMBP2, CBX5, ZDHHC3, F8, PDE6G, PPFIBP2, LUM, VPS72, VSTM4,
MAP3K12, MAP4K2, MAP1A, BFSP2, AZGP1, ERAL1, CCNK, LOC730101, PLAAT4, CDH11, VTN, NREP, NRXN2, TMEM120B, RBM42, MYBL2, TMEM131L, IL32, GBA1LP, SYBU, THRA, MAP1S, GMIP, KISS1, CLCA2,
CELSR1, KRT20, PRPF6, BCL9, TJP3, ARHGEF10L, ITGAV, PRB3, HAND1, AGFG2, MARCHF1, CACNA2D1, MED16, HSPB3, HTRA1, PRPH, ELMO3, DNM2, SH2D4A, C8B, ZDHHC8BP, GOLIM4, ADGRL1, MAP4, ARF3,
ZEB1, LTBP2, RBCK1, SIRT4, ISYNA1, RASSF7, CLU, KIAA0040, EIF4G1, CYP3A7, NUP93, SUPT6H, ARL4D, ALDH3B2, ARHGEF1, LINC01278

Decreased expression (205):
PIGB, MSRA, CSGALNACT1, MCTP1, ODR4, METTL1, PUM3, CYP24A1, COL4A6, MYO5C, KRT10, MEPE, PI4K2A, TGFA, ARSB, ALKBH1, DGUOK, SLC25A37, LIPF, GUF1, RXYLT1, PLAU, TRIP4, ROPN1B, NCK2,
CEP290, FKBP11, AMD1, MAGEC2, DUT, DTWD1, ADGRA3, ZBTB25, QTRT2, HOXA11, HDDC2, ZNF143, ZNF8, BMP2K, TZMP1, MCM9, DNAJB12, AVPI1, PDE4D, CDK17, OMD, TXNDC15, DDX10, TMEM258, BMAL2,
CDC6, TBL2, COCH, SFRP1, TMEM33, ATP6V0A2, CNTLN, EEF1AKMT3, RASAL2, SLC16A4, MYC, TNN, TWNK, DBF4, TIPIN, ETNK1, TUBGCP4, INTS14, CEP135, NOP14, SLC13A3, TOP1, FKBP2, FOXG1, ZNF202,
RMDN3, ELF5, PRDM1, NDUFAF1, NECAB2, MAPKAPK5, XPA, SALL1, BARX1, LDAH, METTL9, KLRC3, GRIN2B, SLC25A6, COQ2, KCMF1, PDX1, EGLN1, PDZD8, SIRPB1, LARS1, DCTD, IL1B, ANXA3, SATB2,
PDLIM4, CTBS, RGS20, PPM1A, HOXA10, PIGH, STK32B, SLC5A2, AKAP8, COTL1, MNS1, PLEKHG3, TOGARAM1, GNPDA1, RRP15, PCDH9, RAD52, NOC3L, SLC35E3, INPP1, PPM1D, EMC8, ZNF692, MMP8, SLC5A4,
WDHD1, NSUN3, BASP1, TAF1A, PTRH2, MS4A2, CHST11, ING3, MC3R, ACTR8, ARL4A, CEP152, PDE4B, MPHOSPH8, PIK3CG, RPP14, SLC25A40, SNAPC5, DHX15, AGR2, LONRF3, ADAM2, MIA, R3HCC1L, VPS37C,
UEVLD, UQCRC2, SNHG20, NOP10, SETDB1, PTH1R, SAXO6, SLC7A11, EFCAB11, PHLDA1, GSAP, TNFRSF12A, MSANTD2, GLRX2, GNL3, CAPN11, DMP1, SORD, USP3, ERGIC3, THBS4, CTNNAL1, CNPY2, ZNF189, FANCI,
RAB11FIP2, C10orf95, STRN, NT5C2, LEPROT, FOXE3, AARS1, STAMBP, RBM48, RIT1, LDHB, HOXD13, YRDC, ISG20, HOXA1, SEC61B, LAMA1, MERTK, ICE2, SPAG4, POLQ, TIAM2, TEX30, SLC12A1, LGSN,
TNPO2, STRN3, XPOT, ALX1, PMFBP1
